E2F7 (DataSet_03_063)
Homo sapiens, KnockTF

Method: differential expression after knockdown or knockout of a transcription factor or cofactor; direction is not given

Most changed genes, in the source's order (500):
KRT13, CXCL10, IFI44L, LCN2, KRT16, CCL5, TNFSF10, IGFBP3, CEBPD, S100A9, S100A8, DUSP19, LTBR, S100A2, CA2, TOMM40, LOC100128288, PIR, GBP5, DDIT4, DNAJC9, GBP2, LRRFIP1, IL36G, SH3BP1,
LLPH, PIM1, AKR1C3, KRT15, TIMCC, LY6E, NCLN, IFIT2, DNLZ, TGOLN2, CHCHD10, DDX60, SHROOM4, TGM1, WBP2, JUNB, GBP4, CDK6, SF3A3, GABARAPL1, EHD1, IFIH1, LMOD3, FOS, CDT1,
CDC42BPB, GRINA, TXLNA, GPNMB, JMJD8, FTH1, BOP1, MRTO4, DCTPP1, MAOA, CRABP2, BAIAP2L2, KRT19, OLR1, STAT1, SLC25A22, ALCAM, ZNF593, NAT10, KHSRP, BMS1P1, IFITM1, NIP7, RBM14, QRFPR,
ZC3H12A, IFI6, H2BC21, REXO4, PHLDB1, NMU, S100A3, MAGT1, ZNF511, KLF9, TOMM34, IFIT3, EPSTI1, FBXO32, CCDC88B, ID3, MUL1, CRYAB, PES1, TPCN2, E2F7, DSG3, GBP1, PJA2, CD70,
OAF, BTG2, NUDC, SAFB, ARID5B, TYMP, AIMP2, ID1, KYNU, HSD17B7, IGFBP4, PFKFB4, IMP4, RRS1, UCA1, PROM2, RABEPK, EBNA1BP2, TRIM22, FOXQ1, CDKN3, PNLIPRP3, TUBA4A, NKD2, ZNF385A,
FAM53C, UTP4, APOE, HEG1, ASCC2, CD9, TIGD5, KIFC2, EPHA1, TUBB3, VANGL2, LIPA, TMEM219, ITGA2, CHPF, MYL12A, SCD, SAT1, EHBP1L1, NFE2L2, CTSD, IDH1, TANC1, MED19, PTMS,
THBD, ADM, LAS1L, LGALS3BP, TIMM10, ADSL, IGF2BP2, AHNAK2, THBS1, GEMIN4, WARS1, AGO2, CENPB, HIRIP3, PRMT3, PSMD8, TMEM123, TNFRSF1A, SDHAF2, IGFBP6, NFE2L1, TTYH3, SFN, RFWD3, ATF5,
EGR1, MTSS1, POLA2, PHB1, STAT2, CYP1B1, PDXP, CCDC86, OASL, PPDPF, CFB, LOC100132247, PMEPA1, LOC728643, SEMA3F, GLRX, NPC1, ITGAV, JUP, PIGQ, MRPL37, SRPRB, NHSL3, NXT1, PUF60,
TNFRSF21, LAMA5, OAS1, YEATS2, CLDN1, SPRYD3, SLC25A19, GLIPR1, HERC5, AP1M1, CLCA2, NFIX, CLDN7, CERCAM, VPS25, IL20RB, NUAK1, MRPS18A, MAPKAPK3, CCNA1, LMNB2, CCNK, OLFML2A, SNRPB, SUV39H1,
NOP16, UBAP2L, CPSF1, ISG15, CTHRC1, ODC1, POM121C, TMEM132A, ASS1, DBP, RBP1, IFITM3, TTC27, TRMT1, MBD4, PRICKLE4, PSME3, FLRT2, SNF8, CHCHD4, TOMM22, ZMIZ1, BRI3, ACKR3, RRP8,
MAL2, FEN1, NOP56, HLA-B, PSMC3, IFI44, OSGEP, WDR18, BTG1, MXD1, HEATR1, ABHD4, STAG3L3, PLEKHA4, POLE3, MLLT11, CDC20, IMP3, SCPEP1, LAMP3, GATAD2A, CORO6, REEP5, ANTXR2, IPO4,
ZMYND19, TXNIP, ERCC5, SYNCRIP, TAF6L, RTP4, GUCA1B, DHRS1, TACSTD2, SEMA3E, RXRA, LSM7, RP9, BIRC3, EXOSC2, PPRC1, IFI35, POLR2L, VAV3, FST, R3HCC1, MLF2, KLK5, FERMT1, CDCA5,
GCNT3, HLA-F, GSTK1, SUSD6, TINAGL1, KLF4, TSHZ2, IMPA2, LRP11, URM1, ELMO3, PARP9, FKBP5, HSBP1, TJAP1, SRF, NIFK, C1S, PTBP1, HARS1, PTGFRN, ARHGDIB, CYP4F11, TMA7, SNAPC4,
EID2B, PTGR1, RTTN, IL27RA, CDA, STAG3L2, PTOV1, PEA15, HERC6, SLC66A2, SPOCD1, BCL3, CEBPA, RPP40, NELFE, CELSR2, YPEL5, UBIAD1, HCP5, HES1, PPM1F, ITPA, ATP1A1, GPX4, CST3,
DNASE2, CDC42EP2, LMTK3, ZNF394, PDIA5, FBL, ZNF549, AMD1, LOX, MRPL20, TP53I13, COA4, MVP, GINS3, FADD, RAB6A, COPB1, RPA2, DOLPP1, ZNF787, TMEM138, MIR205, KRT34, LRRC47, SOX15,
RDX, CCT2, USP49, LOC729375, CLDN11, BTN3A2, AHNAK, CBLB, PTHLH, RAB22A, UBE2N, SHISA5, BLZF1, H2BC12, CUEDC1, NCOA7, TMED1, MRPS11, FAM234A, PACS1, SPHK2, DDX27, ASF1B, TSSC4, NSMF,
HIBADH, LOC100190938, GFPT1, COL5A2, GOLGA5, DAPK1, NECAP1, STXBP2, NOTCH1, GMFB, EMP3, FN3KRP, NAB1, PDCL3, SAMD9, DNMT1, CTSK, TMEM216, APOO, CNOT12, SPG11, DDX47, ANXA3, RPF2, CKB,
TNFAIP2, PAFAH1B1, HCFC1, NRBP2, TFAM, HPS6, PIGU, ZNF296, RPL29, HSPE1, CDC26, ALPP, PYGL, PHF21A, LYAR, ZNRD2, TEX10, PHF5A, WFDC21P, SLC11A2, IFIT1, GPX2, SCNN1A, FOXD1, F2RL1,
RPA1, MRM3, OAS3, SQLE, CGNL1, NOL7, NT5C, CYP27B1, CXXC1, CCL20, MMP28, BCCIP, BDKRB1, ARAF, TOMM6, SLC9A1, DNAJA3, SAA1, PRODH, FKBP4, PAFAH1B3, NME3, LOC100128505, SLC2A6, POLR3K,
NT5C3A, LOC645332, STARD10, UTP11, GALK1, KRT6B, KPNA6, KAT6A, PARP12, TNFRSF12A, ZNF791, TKT, TSC22D3, ZMPSTE24, NRDC, CIRBP, RPP21, PPP2R5A, FANCG, ZNF69, SLC52A1, JAG1, RRP12, SPIRE1, AURKAIP1
